piperlongumine-2757
Homo sapiens, Harmonizome dataset CMAP Signatures of Differentially Expressed Genes for Small Molecules

Set type: small molecule perturbation
Association: gene-small molecule associations by differential expression of gene following small molecule perturbation
Measurement: gene expression by microarray

Increased expression (100):
CBLIF SLC9A8 TRIM36 SERPINI1 HSPH1 ADCK2 DNAJB1 EIF5 SYNJ1 H2BC17 IER5 CCN2 ELSPBP1 GADD45A HSPA1L ZNF280A CREM IP6K2 DUSP1 H3C2 CDKN2AIP CDKL3 TNFSF9 LYZL6 GEM
ALDH2 TIPARP DUSP5 H4C8 CHAC1 ID1 ERO1B HBEGF ETS2 ZMYM5 TES COPE JUN VEGFD H4C5 PSMD11 AVIL FOSB DNAJB4 RSL1D1 PGF SLC8B1 H2AC15 CCDC71 ETV5
JMJD6 OSGIN1 UBE2B HSPA6 MAP1LC3B SLC7A11 ZNF473 EGR1 DNAJB6 TENT5C ASNS PMAIP1 VAMP1 FAM53C HCG4B LOC157562 DDIT3 DNAJB9 NUP88 VEGFA NRF1 N4BP2L2 CSRP2 FOS MDM2
TG ZNF654 SMIM7 RGS2 MAFF HERPUD1 PPP1R15A H3-3B TFF2 HSPA1A DDIT4 H2BC11 MIR22HG PTX3 ATF3 SCG5 FOSL1 ZMAT4 HBS1L SPRY4 EIF2S2 HMOX1 GLP1R PPP4R3A PCF11

Decreased expression (100):
ACKR3, ACVR1, ADCY6, AKAP12, AMIGO2, ANKRD36B, APPL1, ARL4A, ARMCX1, ARMCX5, BAMBI, BCL11B, C1D, C3orf52, C9orf40, CHMP6, CHST12, CLDN4, CLK2, CLUHP3, COL4A5, DGCR11, DKK1, EFNA1, EHD3,
EPHA4, ERCC6L, ETAA1, FADD, FANCF, FJX1, FOXA1, FZD2, FZD4, GATA3, GEMIN6, GINS4, GJA1, GPR87, GUSBP3, HOXC11, HOXC6, IMP3, INHBB, IRS1, KCNMB4, KLHL9, LAMA5, LMNB1, LOC100287590,
LYPD3, MAGEF1, MAP6D1, MAVS, MED7, METTL18, MGA, MOGS, MRTFB, MSL1, MTCL1, NHLRC2, NPY1R, NUP62CL, PANK4, PEX11B, PGRMC2, PLCXD1, PLIN3, PLK2, PRKCD, RANBP6, RASGRP1, RBM12, RDH14,
RPGR, SEMA4C, SHPK, SIDT1, SLC35A5, SPATA7, TARS2, TCEAL1, TRPS1, TTF2, TULP4, UNKL, VAV3, WDR5B, ZBED5, ZBED8, ZBTB3, ZC3H4, ZIC1, ZNF180, ZNF248, ZNF573, ZNF652, ZNHIT2, ZSCAN31
